# Eed (DataSet_11_259)

Organism: Mus musculus
Source: KnockTF
Method: differential expression after knockdown or knockout of a transcription factor or cofactor; direction is not given

Most changed genes, in the source's order (200):
Hoxc13, Hoxb13, Hoxc12, Hoxd10, Nkx2-5, Hoxa11, Cdkn2a, Hoxc11, Hoxc10, Hoxa13, Hand2, Hoxa10, Hand1, Emx1, Hoxd9, Hoxd11, Gm53, Esx1, Nkx2-3, Vax2, Hoxa9, Ubl4b, Tbx5, Emx2, Ifi205,
Foxg1, Hoxd13, Or51t4, Lhx8, Wnt8b, Samd3, Rbmxl2, Slurp1, Nkx2-6, 3110039M20Rik, Zswim2, Dmrta2, Nkx3-1, Cdkn2b, Gfi1, Nr2e1, Saa3, Blk, Hoxd8, Osr2, Cnga1, Ros1, Runx3, Pitx2, Akr1c18,
Cuzd1, Six6, Barx1, Gsc, Tfap2d, Tbr1, Gsta2, Krt71, Bsx, Orm3, Gsc2, Sult1e1, Slfn1, Dmrt1, Cxcl10, Guca2b, Neu4, Utf1, Ubd, Ppp1r14d, Dmrt2, Dlx4, Vmn1r86, Tff3, H2-T5,
Fezf1, Mageb18, Gzmb, Tbx19, Dmrt3, Gpr17, Elovl3, Hoxc9, Phf11b, Grxcr2, Fezf2, Hoxa4, Prap1, Trpv5, Pdx1, Sowahd, Cdh16, Zp2, Mcpt2, Slfn4, Gm13272, Gprc5d, Ms4a4c, Ly6i, 4930407I10Rik,
Gm7134, Pmaip1, Otop1, Gipc3, Gvin1, A730020M07Rik, Serpinb7, Krt73, Mefv, Tectb, Iigp1, Ly6c2, Zbp1, Alx1, Atoh7, Ugt1a2, Bcl2a1a, Dppa1, Vsig4, Trat1, Rgs1, Hoxc5, Hoxa5, Ifit1, Amelx,
Pom121l2, Adh6a, Eda2r, Gata4, Trim54, Fgf4, Dlx6, Pitx1, Alx3, Cyp7a1, Ren1, Rfpl4b, Clec4d, Rgr, Taar1, Mmp27, Tfap2c, Ifit3, 1700129C05Rik, Krt13, Mixl1, Prss16, Tgtp2, Dlx5, Retnla,
Ucn3, Gucy2d, Gbp11, Ccl2, Gpr87, Usp18, Cyp2w1, Gbp2, Htra4, Rbmyf8, Apol7c, Mageb2, Hoxb5, Eomes, Vax1, Fcgr4, Dlx1, Ccl8, Alox15, Dlx2, Bcl2a1d, Hnf4a, Phf11a, Ccl12, Ripk4,
Wnt10b, Cd69, Gm5150, Gcgr, Serpinb11, Batf2, S100z, BC147527, Elane, Apoa4, Cd19, Gsdma3, Npw, Or52b1, Oxgr1, Bex6, Kcna7, Plac8, Otx1, Crlf1, Six3, Rsad2, 1700009N14Rik, Wfdc17, Ifi27l2a
